CPC014 HCC515 6H-ei-335-10.0
Homo sapiens, Enrichr library LINCS L1000 Chem Pert

Set type: genes differentially expressed after treatment with a drug or compound
Resource: https://clue.io/

Up-regulated or higher (46):
- ABHD2 (abhydrolase domain containing 2, acylglycerol lipase)
- ADCY9 (adenylate cyclase 9)
- AGL (amylo-alpha-1,6-glucosidase and 4-alpha-glucanotransferase)
- ALDH3B1 (aldehyde dehydrogenase 3 family member B1)
- ALDOB (aldolase, fructose-bisphosphate B)
- ANK2 (ankyrin 2)
- AQP9 (aquaporin 9)
- ARID1A (AT-rich interaction domain 1A)
- ATF4 (activating transcription factor 4)
- AURKA (aurora kinase A)
- BAZ2A (bromodomain adjacent to zinc finger domain 2A)
- BEND5 (BEN domain containing 5)
- CALU (calumenin)
- CAPN1 (calpain 1)
- CASP10 (caspase 10)
- CLN5 (CLN5 lysosomal BMP synthase)
- CLTB (clathrin light chain B)
- COL19A1 (collagen type XIX alpha 1 chain)
- CYP2R1 (cytochrome P450 family 2 subfamily R member 1)
- DCTN5 (dynactin subunit 5)
- DHRS12 (dehydrogenase/reductase 12)
- DHRS2 (dehydrogenase/reductase 2)
- EIF3G (eukaryotic translation initiation factor 3 subunit G)
- EPHA3 (EPH receptor A3)
- ETF1 (eukaryotic translation termination factor 1)
- GABBR2 (gamma-aminobutyric acid type B receptor subunit 2)
- GNG11 (G protein subunit gamma 11)
- GYG2 (glycogenin 2)
- HAB1
- HDGFL3 (HDGF like 3)
- HSPH1 (heat shock protein family H (Hsp110) member 1)
- IGHM (immunoglobulin heavy constant mu)
- ITFG1 (integrin alpha FG-GAP repeat containing 1)
- MAP2K2 (mitogen-activated protein kinase kinase 2)
- NOX4 (NADPH oxidase 4)
- NPM1 (nucleophosmin 1)
- NUMA1 (nuclear mitotic apparatus protein 1)
- PLXNB2 (plexin B2)
- PLXNC1 (plexin C1)
- PMS2P5 (PMS1 homolog 2, mismatch repair system component pseudogene 5)
- PRDM2 (PR/SET domain 2)
- RETSAT (retinol saturase)
- TMEM131L (transmembrane 131 like)
- TMEM267 (transmembrane protein 267)
- UTP14A (UTP14A small subunit processome component)
- XIST (X inactive specific transcript)

Down-regulated or lower (55):
ABCA6, ABCG1, AFF1, ALOX5AP, ALX3, ANKRD12, AP1S2, APMAP, ARPP19, ARSD, BMP3, CASKIN2, CBLB, CD81, CIB2, CLN3, COX7C, CYLD, DDX28, DICER1, DIMT1, DOCK6, DYRK1B, EIF2S2, EP300,
EP400, EPS8L1, FPGS, GJB3, GRB7, HDC, ICAM1, INTS9, ITGB1BP1, LAMB4, LDB3, MAP4K5, NALF2, NCR1, NQO2, NRF1, NRP2, PAIP1, PIGV, PNOC, PTPRC, RAB11B, RBCK1, SLC27A3, ST6GAL1,
STAMBP, STUM, TCF7, TMEM109, TRAM2
